Bisoprolol (hemifumarate)_CFPAC-1
Homo sapiens, Harmonizome dataset Tahoe Therapeutics Tahoe 100M Perturbation Atlas

Bisoprolol (hemifumarate) perturbation in CFPAC-1 cell line (Tahoe Therapeutics)

Set type: drug perturbation
Association: gene-drug perturbation associations by differential expression of gene following drug perturbation
Measurement: gene expression by RNA-seq

Increased expression (100):
NAMPT ERO1A HIF1A ITGB1 SEMA4B LOC112694756 SPTBN1 HSPA5 PGK1 TMSB4X AHNAK HSP90B1 HSP90AB1 UBC TSC22D2 PLAUR MMP7 FAM13A APP ELL2 GAPDH MYH9 MT1X NPEPPS H1-0
TNIP1 LAMB3 FLNA PTPN14 OGA SCD YWHAZ KDM3A ADAM9 APOL1 ATP1B1 USP3 CTNND1 BHLHE40 PFKFB3 FAM162A HNRNPU RBM39 SMAD3 RAB8B SPAG9 PLAU FTH1 NUP58 DHX15
TM4SF1 WDR45B ZNF292 B4GALT5 TXNRD1 SPATS2L TOP1 CANX UBE2D3 HOOK2 PJA2 ENO1 KLF6 TMEM123 RLF ARL5B SLC25A36 TGM2 ABI1 EZR HSPA8 PPP1CB PTTG1IP CD2AP RPL4
MYOF FA2H KRT18 GPCPD1 UGCG FXR1 MATR3 CLMN RAP2B KRT8 EEF2 LAMC2 ERC2 EEF1A1 CD46 CLIP4 TUBB HNF1B MAL2 DYRK1A GPRC5A CD47 RAB11FIP1 ARPC2 LOX

Decreased expression (100):
SAMD4A MT2A TMSB10 ZSWIM6 MAML2 IGFBP3 DTNA NABP1 GBE1 RAD51B MRPS6 INTS6 ABL2 SP100 EGR1 PRKCA RPL23 RAB7A RCOR1 HDAC9 ISG15 FTL TTC3 ALCAM CATSPERB
PITPNC1 HERC4 GOLGB1 RPL9 GNB1 HIVEP2 TIMP2 NEDD4L TJP1 CMIP HNRNPC ST8SIA6 CAMK1D EFNA5 ARIH1 LPP AGAP1 RASAL2 GLS2 TBC1D22A RPS19 NRG3 MX1 MT1E RPL37A
HMGA2 TANC2 RABGEF1 EGFR PCNX4 ANKRD17 RPL31 RPS8 DNAH11 BLZF1 PHF3 ZBTB20 SIPA1L3 IFI27 B2M MUC5AC PDLIM5 RPS3 LRRFIP1 PPP1R13B EXT1 GPATCH2L MBD5 SERPINA1 MUC16
ADAM32 ARHGAP26 NRG1 KDM4C PARD3 DOCK5 ZC3HAV1 ASH1L USP34 RUNX1 MAML3 CD55 MYO1E NPAS2 FBXO11 LIMCH1 CFLAR UBASH3B ARF4 RNF213 HM13 TBC1D8 AKAP9 PHLDA1 FAM107B
